Set: Abemaciclib_NCI-H661
Species: Homo sapiens
Database: Harmonizome dataset Tahoe Therapeutics Tahoe 100M Perturbation Atlas
Description: Abemaciclib perturbation in NCI-H661 cell line (Tahoe Therapeutics)
Set type: drug perturbation
Association: gene-drug perturbation associations by differential expression of gene following drug perturbation
Measurement: gene expression by RNA-seq

Increased expression (100):
- CDH6 (cadherin 6)
- HSPA5 (heat shock protein family A (Hsp70) member 5)
- CTNNA2 (catenin alpha 2)
- RPS16 (ribosomal protein S16)
- GAPDH (glyceraldehyde-3-phosphate dehydrogenase)
- ANK2 (ankyrin 2)
- RPS8 (ribosomal protein S8)
- PARD3B (par-3 family cell polarity regulator beta)
- ERBB4 (erb-b2 receptor tyrosine kinase 4)
- PCLO (piccolo presynaptic cytomatrix protein)
- CADM2 (cell adhesion molecule 2)
- RPS3 (ribosomal protein S3)
- RPL37A (ribosomal protein L37a)
- TPT1 (tumor protein, translationally-controlled 1)
- RPL11 (ribosomal protein L11)
- MYO10 (myosin X)
- RPL37 (ribosomal protein L37)
- HSPA9 (heat shock protein family A (Hsp70) member 9)
- RPS12 (ribosomal protein S12)
- DST (dystonin)
- CHD1 (chromodomain helicase DNA binding protein 1)
- IMMP2L (inner mitochondrial membrane peptidase subunit 2)
- RPS13 (ribosomal protein S13)
- EEF2 (eukaryotic translation elongation factor 2)
- RBM20 (RNA binding motif protein 20)
- FOXP2 (forkhead box P2)
- APP (amyloid beta precursor protein)
- SLIT2 (slit guidance ligand 2)
- GARS1 (glycyl-tRNA synthetase 1)
- LDHA (lactate dehydrogenase A)
- HMCN1 (hemicentin 1)
- COL11A1 (collagen type XI alpha 1 chain)
- TENM3 (teneurin transmembrane protein 3)
- CAMKMT (calmodulin-lysine N-methyltransferase)
- OSBPL10 (oxysterol binding protein like 10)
- IARS1 (isoleucyl-tRNA synthetase 1)
- LRRC4C (leucine rich repeat containing 4C)
- RCOR1 (REST corepressor 1)
- RPL5 (ribosomal protein L5)
- GNPDA1 (glucosamine-6-phosphate deaminase 1)
- RPS27 (ribosomal protein S27)
- RPL13A (ribosomal protein L13a)
- CTNNA3 (catenin alpha 3)
- NCAM2 (neural cell adhesion molecule 2)
- RPS2 (ribosomal protein S2)
- RPL12 (ribosomal protein L12)
- LHFPL6 (LHFPL tetraspan subfamily member 6)
- SREBF2 (sterol regulatory element binding transcription factor 2)
- SUPT5H (SPT5 homolog, DSIF elongation factor subunit)
- PRTG (protogenin)
- RPL26 (ribosomal protein L26)
- GLS2 (glutaminase 2)
- RPL31 (ribosomal protein L31)
- RPL7A (ribosomal protein L7a)
- HS3ST5 (heparan sulfate-glucosamine 3-sulfotransferase 5)
- EIF4G3 (eukaryotic translation initiation factor 4 gamma 3)
- CDH19 (cadherin 19)
- P4HB (prolyl 4-hydroxylase subunit beta)
- HSP90B1 (heat shock protein 90 beta family member 1)
- WWC2 (WW and C2 domain containing 2)
- WDR43 (WD repeat domain 43)
- INTS6 (integrator complex subunit 6)
- ASNS (asparagine synthetase (glutamine-hydrolyzing))
- SIPA1L3 (signal induced proliferation associated 1 like 3)
- NAA15 (N-alpha-acetyltransferase 15, NatA auxiliary subunit)
- SCFD1 (sec1 family domain containing 1)
- TNFRSF19 (TNF receptor superfamily member 19)
- ZC3H12B (zinc finger CCCH-type containing 12B)
- LRPPRC (leucine rich pentatricopeptide repeat containing)
- SAMD4A (sterile alpha motif domain containing 4A)
- RPL19 (ribosomal protein L19)
- SRP72 (signal recognition particle 72)
- MDN1 (midasin AAA ATPase 1)
- NCOR1 (nuclear receptor corepressor 1)
- NPAS3 (neuronal PAS domain protein 3)
- TTC3 (tetratricopeptide repeat domain 3)
- CCDC88A (coiled-coil and HOOK domain protein 88A)
- RPL8 (ribosomal protein L8)
- RPL36A (ribosomal protein L36a)
- ANKRD12 (ankyrin repeat domain 12)
- DNAH14 (dynein axonemal heavy chain 14)
- MTHFD1L (methylenetetrahydrofolate dehydrogenase (NADP+ dependent) 1 like)
- NEBL (nebulette)
- DDIT4 (DNA damage inducible transcript 4)
- POLR2A (RNA polymerase II subunit A)
- GREB1L (GREB1 like retinoic acid receptor coactivator)
- FGFR1 (fibroblast growth factor receptor 1)
- NACA (nascent polypeptide associated complex subunit alpha)
- CDK13 (cyclin dependent kinase 13)
- JUN (Jun proto-oncogene, AP-1 transcription factor subunit)
- AGO3 (argonaute RISC catalytic component 3)
- RPS6 (ribosomal protein S6)
- RPS23 (ribosomal protein S23)
- LOC112694756 (uncharaterized LOC112694756)
- EIF1 (eukaryotic translation initiation factor 1)
- PPP6R3 (protein phosphatase 6 regulatory subunit 3)
- ZNF146 (zinc finger protein 146)
- ACAP2 (ArfGAP with coiled-coil, ankyrin repeat and PH domains 2)
- RPS25 (ribosomal protein S25)
- TTC17 (tetratricopeptide repeat domain 17)

Decreased expression (100):
- VIM (vimentin)
- PABPC1 (poly(A) binding protein cytoplasmic 1)
- TOP2A (DNA topoisomerase II alpha)
- POTEF (POTE ankyrin domain family member F)
- TMSB4X (thymosin beta 4 X-linked)
- PFN1 (profilin 1)
- TSC22D2 (TSC22 domain family member 2)
- NUCKS1 (nuclear casein kinase and cyclin dependent kinase substrate 1)
- ITGAV (integrin subunit alpha V)
- SLC38A2 (solute carrier family 38 member 2)
- PEG10 (paternally expressed 10)
- RAD21 (RAD21 cohesin complex component)
- PPP1R12A (protein phosphatase 1 regulatory subunit 12A)
- BACH2 (BACH transcriptional regulator 2)
- MED13L (mediator complex subunit 13L)
- ARL6IP1 (ARL6 interacting reticulophagy regulator 1)
- PCBP2 (poly(rC) binding protein 2)
- IGF1R (insulin like growth factor 1 receptor)
- ITGB1 (integrin subunit beta 1)
- ADAM9 (ADAM metallopeptidase domain 9)
- MARCKS (myristoylated alanine rich protein kinase C substrate)
- STAG2 (STAG2 cohesin complex component)
- EMP1 (epithelial membrane protein 1)
- COL5A2 (collagen type V alpha 2 chain)
- VAPA (VAMP associated protein A)
- ZNF217 (zinc finger protein 217)
- RERE (arginine-glutamic acid dipeptide repeats)
- PCDH9 (protocadherin 9)
- CDH10 (cadherin 10)
- OGA (O-GlcNAcase)
- YBX1 (Y-box binding protein 1)
- HMGA1 (high mobility group AT-hook 1)
- SOX2 (SRY-box transcription factor 2)
- CENPF (centromere protein F)
- YES1 (YES proto-oncogene 1, Src family tyrosine kinase)
- AHNAK (AHNAK nucleoprotein)
- NEK7 (NIMA related kinase 7)
- YWHAZ (tyrosine 3-monooxygenase/tryptophan 5-monooxygenase activation protein zeta)
- TMEM123 (transmembrane protein 123)
- TAX1BP1 (Tax1 binding protein 1)
- G2E3 (G2/M-phase specific E3 ubiquitin protein ligase)
- CITED2 (Cbp/p300 interacting transactivator with ED-rich tail 2)
- PDE4D (phosphodiesterase 4D)
- RBMS3 (RNA binding motif single stranded interacting protein 3)
- ERO1A (endoplasmic reticulum oxidoreductase 1 alpha)
- DSTN (destrin, actin depolymerizing factor)
- MRPS30 (mitochondrial ribosomal protein S30)
- TPX2 (TPX2 microtubule nucleation factor)
- CBX3 (chromobox 3)
- TOX (thymocyte selection associated high mobility group box)
- DEK (DEK proto-oncogene)
- UACA (uveal autoantigen with coiled-coil domains and ankyrin repeats)
- ECT2 (epithelial cell transforming 2)
- PHIP (PHIP subunit of CUL4-Ring ligase complex)
- ANXA1 (annexin A1)
- EAPP (E2F associated phosphoprotein)
- OSBPL9 (oxysterol binding protein like 9)
- RHEB (Ras homolog, mTORC1 binding)
- RICTOR (RPTOR independent companion of MTOR complex 2)
- RNF13 (ring finger protein 13)
- ZC3HAV1 (zinc finger CCCH-type containing, antiviral 1)
- PNISR (PNN interacting serine and arginine rich protein)
- SMC4 (structural maintenance of chromosomes 4)
- CCT6A (chaperonin containing TCP1 subunit 6A)
- PARD3 (par-3 family cell polarity regulator)
- ANXA2 (annexin A2)
- SEPTIN7 (septin 7)
- ANXA5 (annexin A5)
- RAI1 (retinoic acid induced 1)
- RBM39 (RNA binding motif protein 39)
- ZFAND3 (zinc finger AN1-type containing 3)
- COTL1 (coactosin like F-actin binding protein 1)
- B2M (beta-2-microglobulin)
- SERINC1 (serine incorporator 1)
- ZNF292 (zinc finger protein 292)
- FN1 (fibronectin 1)
- RBPJ (recombination signal binding protein for immunoglobulin kappa J region)
- PPP4R1 (protein phosphatase 4 regulatory subunit 1)
- IGF2BP3 (insulin like growth factor 2 mRNA binding protein 3)
- MYL6 (myosin light chain 6)
- NAP1L1 (nucleosome assembly protein 1 like 1)
- CAMTA1 (calmodulin binding transcription activator 1)
- RBM33 (RNA binding motif protein 33)
- CDC73 (cell division cycle 73)
- TXNRD1 (thioredoxin reductase 1)
- SOX5 (SRY-box transcription factor 5)
- HSP90AB1 (heat shock protein 90 alpha family class B member 1)
- ATP5F1B (ATP synthase F1 subunit beta)
- RIOK3 (RIO kinase 3)
- TBL1XR1 (TBL1X/Y related 1)
- TFDP2 (transcription factor Dp-2)
- SYT1 (synaptotagmin 1)
- RTN4 (reticulon 4)
- HP1BP3 (heterochromatin protein 1 binding protein 3)
- SETD5 (SET domain containing 5)
- ZNF608 (zinc finger protein 608)
- MAP1LC3B (microtubule associated protein 1 light chain 3 beta)
- RSF1 (remodeling and spacing factor 1)
- SLC2A3 (solute carrier family 2 member 3)
- U2SURP (U2 snRNP associated SURP domain containing)
